# CPC006 THP1 6H-BRD-K08316444-0.63

Organism: Homo sapiens
Source: Enrichr library LINCS L1000 Chem Pert
Set type: genes differentially expressed after treatment with a drug or compound
Resource: https://clue.io/

Up-regulated or higher (122):
- ZNF84 (zinc finger protein 84)
- ISYNA1 (inositol-3-phosphate synthase 1)
- EIF4B (eukaryotic translation initiation factor 4B)
- DKK3 (dickkopf Wnt signaling pathway inhibitor 3)
- CDC14B (cell division cycle 14B)
- DPF2 (double PHD fingers 2)
- CCL25 (C-C motif chemokine ligand 25)
- CDH3 (cadherin 3)
- REEP4 (receptor accessory protein 4)
- RPA1 (replication protein A1)
- ARIH1 (ariadne RBR E3 ubiquitin protein ligase 1)
- USP15 (ubiquitin specific peptidase 15)
- PLCE1 (phospholipase C epsilon 1)
- KAT8 (lysine acetyltransferase 8)
- CBLL1 (Cbl proto-oncogene like 1)
- HBB (hemoglobin subunit beta)
- PRKAA2 (protein kinase AMP-activated catalytic subunit alpha 2)
- ASRGL1 (asparaginase and isoaspartyl peptidase 1)
- MIIP (migration and invasion inhibitory protein)
- ZZZ3 (zinc finger ZZ-type containing 3)
- CPD (carboxypeptidase D)
- WSB2 (WD repeat and SOCS box containing 2)
- AFF1 (ALF transcription elongation factor 1)
- ADH5 (alcohol dehydrogenase 5 (class III), chi polypeptide)
- TALDO1 (transaldolase 1)
- BMP10 (bone morphogenetic protein 10)
- ZNF93 (zinc finger protein 93)
- HK1 (hexokinase 1)
- FASTKD5 (FASTK mitochondrial RNA regulator 5)
- TLL2 (tolloid like 2)
- ZNF839 (zinc finger protein 839)
- ABCA4 (ATP binding cassette subfamily A member 4)
- C1orf35 (chromosome 1 open reading frame 35)
- LSM14A (LSM14A mRNA processing body assembly factor)
- TMEM230 (transmembrane protein 230)
- ZSCAN12 (zinc finger and SCAN domain containing 12)
- DNTTIP2 (deoxynucleotidyltransferase terminal interacting protein 2)
- ITGA8 (integrin subunit alpha 8)
- IL16 (interleukin 16)
- ENPP1 (ectonucleotide pyrophosphatase/phosphodiesterase 1)
- AAK1 (AP2 associated kinase 1)
- CPN2 (carboxypeptidase N subunit 2)
- PAX4 (paired box 4)
- RAC2 (Rac family small GTPase 2)
- ZRSR2 (zinc finger CCCH-type, RNA binding motif and serine/arginine rich 2)
- APEH (acylaminoacyl-peptide hydrolase)
- ZNRF4 (zinc and ring finger 4)
- CLIP1 (CAP-Gly domain containing linker protein 1)
- WNT7A (Wnt family member 7A)
- SCYL3 (SCY1 like pseudokinase 3)
- ZNF821 (zinc finger protein 821)
- DNM1L (dynamin 1L)
- FLJ42627 (uncharacterized LOC645644)
- POU5F1P4 (POU class 5 homeobox 1 pseudogene 4)
- ETS1 (ETS proto-oncogene 1, transcription factor)
- GPR75 (G protein-coupled receptor 75)
- DMWD (DM1 locus, WD repeat containing)
- SLC27A3 (solute carrier family 27 member 3)
- ZNF83 (zinc finger protein 83)
- DPT (dermatopontin)
- EID1 (EP300 interacting inhibitor of differentiation 1)
- KCNN4 (potassium calcium-activated channel subfamily N member 4)
- RNF19A (ring finger protein 19A, RBR E3 ubiquitin protein ligase)
- PPFIBP2 (PPFIB scaffold protein 2)
- SYDE1 (synapse defective Rho GTPase activating protein 1)
- CSF3R (colony stimulating factor 3 receptor)
- FDFT1 (farnesyl-diphosphate farnesyltransferase 1)
- APBA1 (amyloid beta precursor protein binding family A member 1)
- C1QB (complement C1q B chain)
- MSX1 (msh homeobox 1)
- LOC220594
- C2CD5 (C2 calcium dependent domain containing 5)
- ZP2 (zona pellucida glycoprotein 2)
- NPEPL1 (aminopeptidase like 1)
- ZYX (zyxin)
- ACSBG1 (acyl-CoA synthetase bubblegum family member 1)
- POLR1HASP (POLR1H antisense, pseudogene)
- PHKA1 (phosphorylase kinase regulatory subunit alpha 1)
- ASAP2 (ArfGAP with SH3 domain, ankyrin repeat and PH domain 2)
- PCNA (proliferating cell nuclear antigen)
- ZPBP (zona pellucida binding protein)
- ERG (ETS transcription factor ERG)
- ALDH7A1 (aldehyde dehydrogenase 7 family member A1)
- APMAP (adipocyte plasma membrane associated protein)
- HUNK (hormonally up-regulated Neu-associated kinase)
- NEU2 (neuraminidase 2)
- CDC42EP4 (CDC42 effector protein 4)
- NUP62 (nucleoporin 62)
- TBC1D1 (TBC1 domain family member 1)
- KCNJ12 (potassium inwardly rectifying channel subfamily J member 12)
- ZZEF1 (zinc finger ZZ-type and EF-hand domain containing 1)
- HLA-DRA (major histocompatibility complex, class II, DR alpha)
- NPY (neuropeptide Y)
- C1QA (complement C1q A chain)
- VAPB (VAMP associated protein B and C)
- KLHL26 (kelch like family member 26)
- GYS1 (glycogen synthase 1)
- ALMS1 (ALMS1 centrosome and basal body associated protein)
- PAX8 (paired box 8)
- JPT2 (Jupiter microtubule associated homolog 2)
- HUS1 (HUS1 checkpoint clamp component)
- DNAJB4 (DnaJ heat shock protein family (Hsp40) member B4)
- RREB1 (ras responsive element binding protein 1)
- SLC25A13 (solute carrier family 25 member 13)
- FRMPD1 (FERM and PDZ domain containing 1)
- ATP11B (ATPase phospholipid transporting 11B (putative))
- ANGEL2 (angel homolog 2)
- PRG4 (proteoglycan 4)
- PDE4DIP (phosphodiesterase 4D interacting protein)
- PTPRO (protein tyrosine phosphatase receptor type O)
- NOSIP (nitric oxide synthase interacting protein)
- ZNHIT1 (zinc finger HIT-type containing 1)
- ANP32A (acidic nuclear phosphoprotein 32 family member A)
- CEP76 (centrosomal protein 76)
- PPM1H (protein phosphatase, Mg2+/Mn2+ dependent 1H)
- PKLR (pyruvate kinase L/R)
- FBXO9 (F-box protein 9)
- COL4A3 (collagen type IV alpha 3 chain)
- IGHM (immunoglobulin heavy constant mu)
- EPOR (erythropoietin receptor)
- MAB21L1 (mab-21 like 1)
- TANC2 (tetratricopeptide repeat, ankyrin repeat and coiled-coil containing 2)

Down-regulated or lower (60):
- ABHD2 (abhydrolase domain containing 2, acylglycerol lipase)
- ACAT1 (acetyl-CoA acetyltransferase 1)
- ACO2 (aconitase 2)
- ADRB3 (adrenoceptor beta 3)
- AIMP2 (aminoacyl tRNA synthetase complex interacting multifunctional protein 2)
- ALDH3B1 (aldehyde dehydrogenase 3 family member B1)
- ALDOA (aldolase, fructose-bisphosphate A)
- ANGPT1 (angiopoietin 1)
- ANO10 (anoctamin 10)
- APRT (adenine phosphoribosyltransferase)
- ARFRP1 (ARF related protein 1)
- ASAP3 (ArfGAP with SH3 domain, ankyrin repeat and PH domain 3)
- ATRX (ATRX chromatin remodeler)
- ATXN7L1 (ataxin 7 like 1)
- BCL6 (BCL6 transcription repressor)
- BUB1 (BUB1 mitotic checkpoint serine/threonine kinase)
- CBFA2T2 (CBFA2/RUNX1 partner transcriptional co-repressor 2)
- CCND3 (cyclin D3)
- CD84 (CD84 molecule)
- CDC20 (cell division cycle 20)
- CDC45 (cell division cycle 45)
- CELF2 (CUGBP Elav-like family member 2)
- CEP135 (centrosomal protein 135)
- CEP85 (centrosomal protein 85)
- CHAT (choline O-acetyltransferase)
- CIB2 (calcium and integrin binding family member 2)
- CNPY2 (canopy FGF signaling regulator 2)
- CREBZF (CREB/ATF bZIP transcription factor)
- CSH1 (chorionic somatomammotropin hormone 1)
- DDX17 (DEAD-box helicase 17)
- DEPDC5 (DEP domain containing 5, GATOR1 subcomplex subunit)
- DNAJC9 (DnaJ heat shock protein family (Hsp40) member C9)
- DUSP7 (dual specificity phosphatase 7)
- EIF1B (eukaryotic translation initiation factor 1B)
- EPB41L2 (erythrocyte membrane protein band 4.1 like 2)
- FAM222B (family with sequence similarity 222 member B)
- FKBP4 (FKBP prolyl isomerase 4)
- FN1 (fibronectin 1)
- FPGS (folylpolyglutamate synthase)
- FTSJ1 (FtsJ RNA 2'-O-methyltransferase 1)
- FXYD5 (FXYD domain containing ion transport regulator 5)
- GCNT3 (glucosaminyl (N-acetyl) transferase 3, mucin type)
- GOSR2 (golgi SNAP receptor complex member 2)
- GPAA1 (glycosylphosphatidylinositol anchor attachment 1)
- HAUS7 (HAUS augmin like complex subunit 7)
- HCG4 (HLA complex group 4)
- IFNA2 (interferon alpha 2)
- IL1R1 (interleukin 1 receptor type 1)
- NOL3 (nucleolar protein 3)
- NOTCH1 (notch receptor 1)
- NRF1 (nuclear respiratory factor 1)
- NTRK2 (neurotrophic receptor tyrosine kinase 2)
- OPLAH (5-oxoprolinase, ATP-hydrolysing)
- PTK2 (protein tyrosine kinase 2)
- RAP1GAP (RAP1 GTPase activating protein)
- RASGRF1 (Ras protein specific guanine nucleotide releasing factor 1)
- RPS6KA1 (ribosomal protein S6 kinase A1)
- SIRAL2 (SIR2 antiphage like 2)
- SNHG20 (small nucleolar RNA host gene 20)
- USP1 (ubiquitin specific peptidase 1)
